Organism: Homo sapiens
Source: Enrichr library LINCS L1000 Chem Pert
Set type: genes differentially expressed after treatment with a drug or compound
Resource: https://clue.io/

Up-regulated or higher (40):
GTF2H3, STIMATE, CNPPD1, ATP6V1E1, FAIM, RFX5, EPS8L2, CD44, FGFR3, ACVR1, IL17RC, NOP14-AS1, COPS8, JPT2, BIRC2, CD300A, ADCY2, CLDND1, RAB11B, HEMK1, APC2, GRN, PPP1R17, PPP1CA, IDUA,
GADD45B, GHR, DBP, C11orf71, DHDDS, KIR2DS5, STAT3, CEP164, NKAPD1, TCAF1, PRCP, GMFB, ADH5, CEP76, DCK

Down-regulated or lower (14):
KRT10, ARHGAP33, STMN1, IL16, KLHL35, MYL9, ANXA5, ATP6V0A2, LSR, DAXX, PLEKHH3, ATG13, ERAP1, HBB

Set: CPC008 MCF7 6H-vu0410183-2-10.0
